Organism: Homo sapiens
Source: Harmonizome dataset CMAP Signatures of Differentially Expressed Genes for Small Molecules
Set type: small molecule perturbation
Association: gene-small molecule associations by differential expression of gene following small molecule perturbation
Measurement: gene expression by microarray

Increased expression (100):
- POLG (DNA polymerase gamma, catalytic subunit)
- MED18 (mediator complex subunit 18)
- QKI (QKI, KH domain containing RNA binding)
- ZNF821 (zinc finger protein 821)
- STK16 (serine/threonine kinase 16)
- STX3 (syntaxin 3)
- SCN1B (sodium voltage-gated channel beta subunit 1)
- ZNF222 (zinc finger protein 222)
- CFLAR (CASP8 and FADD like apoptosis regulator)
- SLC7A11 (solute carrier family 7 member 11)
- PLEKHB1 (pleckstrin homology domain containing B1)
- FLJ11292
- USP5 (ubiquitin specific peptidase 5)
- TXLNG (taxilin gamma)
- GPR176 (G protein-coupled receptor 176)
- BRCA2 (BRCA2 DNA repair associated)
- DUSP8 (dual specificity phosphatase 8)
- MGAT2 (alpha-1,6-mannosyl-glycoprotein 2-beta-N-acetylglucosaminyltransferase)
- GM2A (ganglioside GM2 activator)
- GJA8 (gap junction protein alpha 8)
- MYL4 (myosin light chain 4)
- FLT4 (fms related receptor tyrosine kinase 4)
- TTLL1 (TTL family tubulin polyglutamylase complex subunit L1)
- ZNF85 (zinc finger protein 85)
- PLK4 (polo like kinase 4)
- MBD2 (methyl-CpG binding domain protein 2)
- ELF3 (E74 like ETS transcription factor 3)
- MIIP (migration and invasion inhibitory protein)
- NINJ1 (ninjurin 1)
- ATAD5 (ATPase family AAA domain containing 5)
- DUSP1 (dual specificity phosphatase 1)
- SMO (smoothened, frizzled class receptor)
- PARD3 (par-3 family cell polarity regulator)
- KMO (kynurenine 3-monooxygenase)
- RUNX1 (RUNX family transcription factor 1)
- CTDSPL (CTD small phosphatase like)
- SOX4 (SRY-box transcription factor 4)
- NR4A1 (nuclear receptor subfamily 4 group A member 1)
- GAS7 (growth arrest specific 7)
- ACVR1B (activin A receptor type 1B)
- LOXL2 (lysyl oxidase like 2)
- ZDHHC17 (zDHHC palmitoyltransferase 17)
- ZNF609 (zinc finger protein 609)
- RPS3A (ribosomal protein S3A)
- PRB1 (proline rich protein BstNI subfamily 1)
- SFTPB (surfactant protein B)
- CHST11 (carbohydrate sulfotransferase 11)
- SLC3A1 (solute carrier family 3 member 1)
- STAG3 (STAG3 cohesin complex component)
- STATH (statherin)
- BRF2 (BRF2 general transcription factor IIIB subunit)
- WDR55 (WD repeat domain 55)
- PTPN11 (protein tyrosine phosphatase non-receptor type 11)
- RASSF4 (Ras association domain family member 4)
- GRM1 (glutamate metabotropic receptor 1)
- MILR1 (mast cell immunoglobulin like receptor 1)
- FGFR1 (fibroblast growth factor receptor 1)
- CIDEC (cell death inducing DFFA like effector c)
- TSC22D2 (TSC22 domain family member 2)
- CYP39A1 (cytochrome P450 family 39 subfamily A member 1)
- ABHD2 (abhydrolase domain containing 2, acylglycerol lipase)
- PITX1 (paired like homeodomain 1)
- NEK3 (NIMA related kinase 3)
- ACTN4 (actinin alpha 4)
- ALDH1B1 (aldehyde dehydrogenase 1 family member B1)
- SERPINB3 (serpin family B member 3)
- SCD (stearoyl-CoA desaturase)
- CATSPERZ (catsper channel auxiliary subunit zeta)
- CCDC71 (coiled-coil domain containing 71)
- PGPEP1 (pyroglutamyl-peptidase I)
- OGFR (opioid growth factor receptor)
- MUC7 (mucin 7, secreted)
- AKAP7 (A-kinase anchoring protein 7)
- KCTD13 (potassium channel tetramerization domain containing 13)
- TCL6 (T cell leukemia/lymphoma 6)
- ZNF571 (zinc finger protein 571)
- GALK1 (galactokinase 1)
- PBXIP1 (PBX homeobox interacting protein 1)
- CPEB1 (cytoplasmic polyadenylation element binding protein 1)
- ALDH6A1 (aldehyde dehydrogenase 6 family member A1)
- PPP1R3C (protein phosphatase 1 regulatory subunit 3C)
- RAB11FIP3 (RAB11 family interacting protein 3)
- KIF5C (kinesin family member 5C)
- TMF1 (TATA element modulatory factor 1)
- ZNF407 (zinc finger protein 407)
- COL14A1 (collagen type XIV alpha 1 chain)
- ABCC2 (ATP binding cassette subfamily C member 2)
- SLC1A7 (solute carrier family 1 member 7)
- PBOV1 (prostate and breast cancer overexpressed 1)
- XYLB (xylulokinase)
- LPCAT4 (lysophosphatidylcholine acyltransferase 4)
- TNFRSF25 (TNF receptor superfamily member 25)
- MAP2K7 (mitogen-activated protein kinase kinase 7)
- CD79A (CD79a molecule)
- PIP5K1A (phosphatidylinositol-4-phosphate 5-kinase type 1 alpha)
- CRY2 (cryptochrome circadian regulator 2)
- OVGP1 (oviductal glycoprotein 1)
- PTPN21 (protein tyrosine phosphatase non-receptor type 21)
- TJAP1 (tight junction associated protein 1)
- ZNF446 (zinc finger protein 446)

Decreased expression (97):
- ABI3BP (ABI family member 3 binding protein)
- ADGRA3 (adhesion G protein-coupled receptor A3)
- AKR1B1 (aldo-keto reductase family 1 member B)
- ANXA10 (annexin A10)
- ATAD3A (ATPase family AAA domain containing 3A)
- BMERB1 (bMERB domain containing 1)
- C1orf56 (chromosome 1 open reading frame 56)
- CALCOCO1 (calcium binding and coiled-coil domain 1)
- CARD8 (caspase recruitment domain family member 8)
- CARMIL1 (capping protein regulator and myosin 1 linker 1)
- CCNJL (cyclin J like)
- CCS (copper chaperone for superoxide dismutase)
- CLEC16A (C-type lectin domain containing 16A)
- CLK3 (CDC like kinase 3)
- CLUHP3 (CLUH pseudogene 3)
- CSGALNACT1 (chondroitin sulfate N-acetylgalactosaminyltransferase 1)
- CYP17A1 (cytochrome P450 family 17 subfamily A member 1)
- DIP2A (DIP2 acetate--CoA ligase A)
- DLK1 (delta like non-canonical Notch ligand 1)
- DMXL1 (Dmx like 1)
- EAF2 (ELL associated factor 2)
- ELP6 (elongator acetyltransferase complex subunit 6)
- EPN3 (epsin 3)
- ETNK2 (ethanolamine kinase 2)
- FBXL15 (F-box and leucine rich repeat protein 15)
- FBXO2 (F-box protein 2)
- FGD6 (FYVE, RhoGEF and PH domain containing 6)
- FIP1L1 (factor interacting with PAPOLA and CPSF1)
- FLCN (folliculin)
- FPGS (folylpolyglutamate synthase)
- FURIN (furin, paired basic amino acid cleaving enzyme)
- GPRASP1 (G protein-coupled receptor associated sorting protein 1)
- GRWD1 (glutamate rich WD repeat containing 1)
- H1-3 (H1.3 linker histone, cluster member)
- HOXC13 (homeobox C13)
- HOXC8 (homeobox C8)
- HSD3B2 (hydroxy-delta-5-steroid dehydrogenase, 3 beta- and steroid delta-isomerase 2)
- HSPB8 (heat shock protein family B (small) member 8)
- IFI6 (interferon alpha inducible protein 6)
- IFT81 (intraflagellar transport 81)
- IGFLR1 (IGF like family receptor 1)
- IMPDH1 (inosine monophosphate dehydrogenase 1)
- IPPK (inositol-pentakisphosphate 2-kinase)
- KDM5C (lysine demethylase 5C)
- KIRREL1 (kirre like nephrin family adhesion molecule 1)
- KRT4 (keratin 4)
- KYAT1 (kynurenine aminotransferase 1)
- MAFG (MAF bZIP transcription factor G)
- METTL2B (methyltransferase 2B, tRNA N3-cytidine)
- MITF (melanocyte inducing transcription factor)
- MKLN1 (muskelin 1)
- MNX1 (motor neuron and pancreas homeobox 1)
- MXD3 (MAX dimerization protein 3)
- NAPG (NSF attachment protein gamma)
- OTUD3 (OTU deubiquitinase 3)
- P2RY2 (purinergic receptor P2Y2)
- P3H4 (prolyl 3-hydroxylase family member 4 (inactive))
- PHKG2 (phosphorylase kinase catalytic subunit gamma 2)
- PI4KA (phosphatidylinositol 4-kinase alpha)
- PID1 (phosphotyrosine interaction domain containing 1)
- PIGN (phosphatidylinositol glycan anchor biosynthesis class N)
- PIM2 (Pim-2 proto-oncogene, serine/threonine kinase)
- PLCB3 (phospholipase C beta 3)
- PLEKHM2 (pleckstrin homology and RUN domain containing M2)
- PNRC1 (proline rich nuclear receptor coactivator 1)
- POLM (DNA polymerase mu)
- PRKAB2 (protein kinase AMP-activated non-catalytic subunit beta 2)
- RABGGTA (Rab geranylgeranyltransferase subunit alpha)
- RBL1 (RB transcriptional corepressor like 1)
- RNF19A (ring finger protein 19A, RBR E3 ubiquitin protein ligase)
- RNF31 (ring finger protein 31)
- RPL13P5 (ribosomal protein L13 pseudogene 5)
- SERPINB8 (serpin family B member 8)
- SFT2D2 (SFT2 domain containing 2)
- SH3TC2 (SH3 domain and tetratricopeptide repeats 2)
- SIPA1 (signal-induced proliferation-associated 1)
- SLC25A23 (solute carrier family 25 member 23)
- SMG1 (SMG1 nonsense mediated mRNA decay associated PI3K related kinase)
- SRGAP2 (SLIT-ROBO Rho GTPase activating protein 2)
- STAR (steroidogenic acute regulatory protein)
- STBD1 (starch binding domain 1)
- STX17 (syntaxin 17)
- SYTL2 (synaptotagmin like 2)
- TMEM209 (transmembrane protein 209)
- TRAF6 (TNF receptor associated factor 6)
- UBQLN4 (ubiquilin 4)
- USP27X (ubiquitin specific peptidase 27 X-linked)
- VEGFB (vascular endothelial growth factor B)
- WDR76 (WD repeat domain 76)
- XAB2 (XPA binding protein 2)
- ZBED1 (zinc finger BED-type containing 1)
- ZBTB39 (zinc finger and BTB domain containing 39)
- ZHX2 (zinc fingers and homeoboxes 2)
- ZNF34 (zinc finger protein 34)
- ZNF552 (zinc finger protein 552)
- ZNF770 (zinc finger protein 770)
- ZNHIT2 (zinc finger HIT-type containing 2)

Set: ozagrel-7281
